Gene set: GSE190384,GSE190386 3 V 4 FULVESTRANT HUMAN
Species: Homo sapiens
Database: Enrichr library RummaGEO DrugPerturbations 2025
Study: GSE190384, GSE190386
Set type: genes differentially expressed after treatment with a drug or compound
Resource: https://rummageo.com/

Up-regulated or higher (547):
AACS, ABCD4, ADAP1, ADGRB2, ADPRS, AFG3L2, AGO2, AK2, AKIRIN1, ALYREF, AMZ2, ANGEL1, ANP32B, AP1S1, AP2S1, APAF1, APOLD1, AREG, ARHGDIA, ARID1A, ARL3, ARMC6, ARMH3, AS3MT, ASB6,
ASCL2, ATAD3B, ATF7, ATIC, ATN1, ATP5IF1, ATP5MC2, ATP5ME, ATP5MK, ATP6V1E2, ATXN10, AURKAIP1, B3GALT6, B4GALNT4, BAG6, BCAP31, BCAS3, BCDIN3D, BCL9L, BIN3, BORCS7, BRI3BP, BRMS1L, BSDC1, C11orf24,
C11orf98, C12orf75, C1orf122, C1orf216, CACNG4, CAND1, CAP1, CAV2, CBX5, CCAR2, CCDC28B, CCDC43, CCDC47, CCDC57, CCDC71L, CCDC92, CCNK, CCNT1, CD151, CD81, CDC42EP4, CDC45, CDKN1B, CENPX, CEP76,
CEP83, CFAP36, CHCHD4, CHMP1B, CHRAC1, CITED4, CLSPN, CLU, CNNM2, COA3, COA4, COG5, COL16A1, COL9A2, COLGALT1, COPB1, COX16, COX6C, CPNE7, CRBN, CSNK1D, CSPP1, CTDNEP1, CTDP1, CTPS1,
DCXR, DDN, DDX42, DDX6, DEPTOR, DGUOK, DHDDS, DNAJC4, DNAJC8, DPEP2, DPY30, DRAP1, DSCC1, DUSP9, E2F7, EAPP, ECSIT, EGR3, EIF2B1, EIF3I, EIF3L, ELOF1, ELP2, EML1, ENO2,
EPB41, ERGIC2, ESPL1, ETV5, EXO5, EXT1, FAM120A, FAM131A, FAM168B, FAM50A, FBLIM1, FBXO3, FCF1, FECH, FEM1C, FKBP2, FKBP4, FKBP8, FKBP9, FN3KRP, FSTL3, FTH1, FTL, GADD45B, GALK1,
GALNT3, GCLC, GCN1, GFRA1, GFUS, GMEB1, GNAQ, GNL3L, GNPDA1, GPATCH3, GPN2, GRB2, GREB1, GSTO1, GSTZ1, GTSE1, H3-3B, HAUS7, HDAC1, HDAC2, HDGFL2, HIRIP3, HNRNPK, HNRNPL, HOOK2,
HPS6, HRAS, HSPA1B, HSPA2, HSPA5, IBTK, ICA1, IER3IP1, IER5L, IFT46, IGFBP4, IKBIP, ILF3, INPP5B, INTS13, IQCC, ITGB4, ITPR2, KAT2A, KATNAL2, KCTD20, KDF1, KDM4B, KHDRBS1, KIAA0319L,
KIAA0930, KLF4, KMT5A, KPNA2, KPNA6, KRABD2, KXD1, LAGE3, LBHD1, LDB2, LDHA, LDLR, LRP5, LRRC23, LSM10, LSM14A, LSR, LTBP3, LY6E, MAGT1, MAP3K3, MAP7D1, MARCKSL1, MEAF6, MECR,
MED11, MED18, MED6, METRNL, METTL2B, MEX3C, MFSD12, MGP, MISP, MNMIP1, MOCOS, MPST, MRGBP, MRPL13, MRPL14, MRPL23, MRPL37, MRPL38, MRPL42, MRPL48, MRPL58, MRPS15, MRPS24, MRPS35, MTBP,
MTCH1, MTDH, MTFP1, MTIF2, MYCBP, MYDGF, MYH10, NAB2, NAE1, NAGK, NAMPT, NAT9, NCAPG2, NCMAP, NCOA3, NDUFA12, NDUFA9, NDUFB10, NDUFC2-KCTD14, NDUFS5, NDUFV1, NEIL2, NFS1, NFYC, NHERF1,
NHSL3, NKAIN1, NLK, NMD3, NME2, NONO, NPC2, NPPC, NR1D2, NTAQ1, NTN1, NUCB1, NUDC, NUDT22, NUP107, OGA, OGG1, OTUB1, PABPC1, PABPC1L, PABPC4, PALM, PARD6G, PCCA, PCDHB11,
PCSK1N, PDCD11, PDCD4, PDHA1, PEF1, PELP1, PFAS, PFN1, PGAM4, PGCKA1, PHACTR4, PHB2, PHC2, PITHD1, PKM, PLBD1, PLIN3, PMS2, PNO1, POLM, POLR1B, POLR2H, POLR2L, PPIA, PPIH,
PPP1R8, PPP4R1, PPP6R2, PPP6R3, PPRC1, PPT1, PREB, PRG2, PRKAB1, PRKAG1, PRKAR1A, PRKCA, PRKDC, PRR11, PSD3, PSMB2, PSMC5, PSMD7, PTP4A2, PTPRS, PTPRU, PUM1, PXMP2, RAB40B, RAB5C,
RAB6A, RACGAP1, RAD21, RAD23B, RANBP1, RARG, RBBP4, RBIS, RBM26, RBM33, RBP7, RCC1, RERG, REXO2, RFC4, RLF, RNF126, RNF13, RNF138, RNF19B, RNF216, RPL10A, RPL13A, RPL22L1, RPL27A,
RPL30, RPL38, RPL41, RPL7, RPL8, RPLP2, RPS16, RPS17, RPS19, RPS25, RPS3, RPS6, RPS6KA1, RPS6KA3, RPS9, RRAGC, RSL24D1, S100PBP, SAP30BP, SCAF11, SDF2, SEC14L2, SEPTIN7, SERINC2, SETD1B,
SF3A1, SF3A3, SFPQ, SFR1, SFXN2, SH2B2, SH3D19, SHMT1, SIMC1, SIPA1L1, SIRAL2, SIRT6, SLC22A25, SLC25A19, SLC25A21, SLC25A42, SLC35E3, SLC38A2, SLC39A6, SLC61A1, SLC6A6, SLX9, SMAD4, SMAP2, SMARCA4,
SMARCD2, SMC3, SMIM12, SMIM14, SMNDC1, SMPDL3B, SNRNP40, SNRNP70, SNRPC, SNRPF, SNX9, SP8, SPSB2, SQLE, SRRM1, SRSF3, SRSF4, SSH1, SSPN, STAT3, STK40, STMN1, SUGP2, SULF1, SYNC,
SYNGR2, SYT1, TAF10, TAF12, TBC1D13, TBCD, TCEA1, TEAD1, TEAD4, TFF1, THOP1, THRAP3, TIMM21, TIMM50, TIMP1, TINCR, TIPE1, TKFC, TLE5, TLK2, TM7SF3, TMBIM4, TMED4, TMEM138, TMEM161A,
TMEM200B, TMEM205, TMEM234, TMEM259, TMEM54, TMPRSS3, TNFAIP1, TNK2, TOMM34, TP53I13, TPCN2, TPD52L1, TPI1, TRAPPC3, TRIB1, TRIB3, TRIM62, TRIM65, TRIP11, TRMU, TRNAU1AP, TSEN54, TSLIG1, TSSC4, TTC19,
TUBG1, TVP23C-CDRT4, TXLNA, TXNL4A, U2SURP, UBA2, UBA52, UBE2J2, UBE2K, UGGT1, UHRF1, UNC13D, UQCRFS1, USP3, UTP11, UTP23, VAPA, VEGFB, VMA22, VPS33A, VPS8, WBP1L, WDR13, WSB1, XPOT,
XRCC3, YARS1, YBX1, YKT6, YTHDF2, ZC3H12A, ZCCHC17, ZDHHC12, ZER1, ZFP69, ZMPSTE24, ZMYM1, ZMYM4, ZMYM6, ZNF236, ZNF362, ZNF397, ZNF593, ZNF638, ZNF689, ZSCAN20, ZSCAN30

Down-regulated or lower (156):
ADCK2 ADRM1 AHSA1 AKT1 ALDH4A1 ANXA2 AP2A1 AP2M1 ARHGEF10L ARHGEF16 ASAP3 ATG4B B2M BCAS4 C19orf53 C20orf204 CADM1 CALM3 CASKIN2 CASTOR1 CBLL1 CD47 CDC42EP1 CENPB CLASP1
CLDN12 CLDN3 CMTM3 CNOT1 COPS2 CORO1C CRYBG2 CST3 DDR1 DERL1 DGCR8 DLX1 EEF2K EFNB2 EIF2S1 EIF3G ESPN FANCL FBRSL1 FBXO21 FBXW7 FIBP FLNA FMNL3 FOSL2
FUCA1 G6PC3 GAPDH GDF11 GGA1 GIGYF1 GLT8D1 GNAS GNB1 GNL3 GOT2 GPC1 GRHL3 GTPBP10 HCFC1 HEMK1 HTATSF1 IFFO2 IFI27 IFT27 ING3 KAZN KNTC1 LAMTOR1 LARP4
LTBP1 LUZP1 MAP2K2 MAPT MARK3 MEGF6 METAP1D MMEL1 MMP15 MOCS3 MON2 MRPL57 MSH6 MTA1 MTERF1 MUC3B MUL1 MYH9 NCOA3 NPHP4 PAQR7 PCNX3 PDCD6 PGM3 PLD3
PLEKHM2 PRDM2 PRDX2 PREX1 PRKCZ PRMT9 PRPF6 PRR15 PSEN2 PSMC4 PYGL RBBP9 RGS6 RHEB RNASEH2A RNF103 RPL19 RPL36 RPS7 S100A9 SAC3D1 SEC23B SECISBP2L SEPTIN2 SGMS2
SKI SLC25A6 SPATS2 SPECC1L SPSB1 SRI STK39 SULF2 TAF6 TMBIM6 TMEM184C TOMM7 TPM4 TPRG1L UBE4B UBXN1 WWC2 YWHAB ZBTB1 ZC3H15 ZFP41 ZFX ZFYVE1 ZNF134 ZNF416
ZNF428 ZNF436 ZNF512B ZNF530 ZNF551 ZNF587
